Organism: Homo sapiens
Source: Enrichr library RummaGEO DrugPerturbations 2025
Set type: genes differentially expressed after treatment with a drug or compound
Resource: https://rummageo.com/

Up-regulated or higher (73):
HERC6, C1QTNF1, IFIT3, SHFL, HLA-B, DHRS9, BATF2, UBA7, DCN, IFIH1, IFIT1, HLA-F, ICAM1, CXCL8, CMPK2, IRF7, OAS2, LGALS3BP, IL33R, TYRP1, XAF1, IRF9, LAP3, PARP12, PML,
TRIM21, TDRD7, PPM1K, SERPING1, LGALS9, CSF1, ISG15, RIGI, TRIM69, C1R, CD68, H1-0, AREG, PMP22, OAS1, CXCL5, EPSTI1, OASL, SCG2, SLC15A3, MX2, MMP9, C1S, HERC5, IFI44,
PLSCR1, APOL3, IFI44L, PARP10, APOL1, SEC14L2, USP18, CCL5, IFITM1, SAMHD1, PARP9, UBE2L6, DNER, MELTF, MX1, IFIT5, DHX58, CFB, IFI6, CD74, RSAD2, STAT1, MT1M

Down-regulated or lower (11):
- CPSF4L (cleavage and polyadenylation specific factor 4 like)
- SLC5A2 (solute carrier family 5 member 2)
- GJA5 (gap junction protein alpha 5)
- FADS2 (fatty acid desaturase 2)
- LMOD1 (leiomodin 1)
- TIMP3 (TIMP metallopeptidase inhibitor 3)
- ACO1 (aconitase 1)
- CLN8 (CLN8 transmembrane ER and ERGIC protein)
- FBLN5 (fibulin 5)
- TNFRSF10D (TNF receptor superfamily member 10d)
- NXPH4 (neurexophilin 4)

Set: GSE233679 12 V 15 NICOTINAMIDE HUMAN
Study: GSE233679
